# Rucaparib (phosphate)_Panc 03.27

Organism: Homo sapiens
Source: Harmonizome dataset Tahoe Therapeutics Tahoe 100M Perturbation Atlas
Set type: drug perturbation
Association: gene-drug perturbation associations by differential expression of gene following drug perturbation
Measurement: gene expression by RNA-seq

Rucaparib (phosphate) perturbation in Panc 03.27 cell line (Tahoe Therapeutics)

Increased expression (100):
LAMB3, GPRC5A, PABPC1, FAM3C, MYO6, TSC22D2, OGA, AHNAK, KRT17, ANXA2, ARRDC3, DSCAM, TRIO, DDIT4, ANLN, CALR, BHLHE40, FNDC3B, HSP90B1, SPAG9, SMC4, GOLGA4, RUNX1, NAV2, EPS8,
UGCG, TOP2A, UBA6, NAMPT, RTN4, ECT2, MAL2, ZFAND3, FTH1, MACF1, XPO1, EIF4A2, ARHGAP29, CCNL1, HIF1A, MARCHF6, MYH9, AFDN, HNRNPA1, NDRG1, FOSL1, RLF, ZNF292, SMURF2, FXR1,
ATP13A3, TGM2, TFG, PTPN14, CKAP5, HUWE1, ATP11B, RASA2, EEF1A1, USP3, EIF4G2, ITGB1, HLA-C, RIOK3, PHC3, RBM39, SLTM, UBR5, DSPP, JMJD1C, KDM6A, ANKRD28, WAC, KMT2E, VEGFA,
NCKAP1, FGD4, SLMAP, NPM1, TPM3, RYK, ERRFI1, KRT18, KRT8, TAF1D, P4HA1, NRIP1, IGF2BP2, MKI67, SMAD3, KPNA4, ITCH, SLC2A1, TRA2A, RAB1A, UBE2H, PTMA, RBM25, KDM3A, AKT3

Decreased expression (100):
- LMO7 (LIM domain 7)
- TMSB10 (thymosin beta 10)
- TPT1 (tumor protein, translationally-controlled 1)
- FN1 (fibronectin 1)
- RPLP1 (ribosomal protein lateral stalk subunit P1)
- GAPDH (glyceraldehyde-3-phosphate dehydrogenase)
- FTL (ferritin light chain)
- PARP14 (poly(ADP-ribose) polymerase family member 14)
- TPM4 (tropomyosin 4)
- HSP90AA1 (heat shock protein 90 alpha family class A member 1)
- ACTG1 (actin gamma 1)
- ZSWIM6 (zinc finger SWIM-type containing 6)
- IFI27 (interferon alpha inducible protein 27)
- RPL31 (ribosomal protein L31)
- F3 (coagulation factor III, tissue factor)
- INTS6 (integrator complex subunit 6)
- MYO1E (myosin IE)
- SYT14 (synaptotagmin 14)
- SOX4 (SRY-box transcription factor 4)
- RPS19 (ribosomal protein S19)
- HMGA1 (high mobility group AT-hook 1)
- SVIL (supervillin)
- KRT19 (keratin 19)
- ZBTB20 (zinc finger and BTB domain containing 20)
- HERC4 (HECT and RLD domain containing E3 ubiquitin protein ligase 4)
- RPS6 (ribosomal protein S6)
- EIF2AK2 (eukaryotic translation initiation factor 2 alpha kinase 2)
- INPP4B (inositol polyphosphate-4-phosphatase type II B)
- LOC102724023 (glutamine amidotransferase class 1 domain containing 3B)
- TNFSF10 (TNF superfamily member 10)
- IFIT3 (interferon induced protein with tetratricopeptide repeats 3)
- SP100 (SP100 nuclear body protein)
- SLC12A2 (solute carrier family 12 member 2)
- ARHGAP5 (Rho GTPase activating protein 5)
- RPS24 (ribosomal protein S24)
- PLSCR1 (phospholipid scramblase 1)
- EIF1 (eukaryotic translation initiation factor 1)
- MX2 (MX dynamin like GTPase 2)
- SH3KBP1 (SH3 domain containing kinase binding protein 1)
- RNF213 (ring finger protein 213)
- IFITM3 (interferon induced transmembrane protein 3)
- RPL23 (ribosomal protein L23)
- MX1 (MX dynamin like GTPase 1)
- ITGA2 (integrin subunit alpha 2)
- RIGI (RNA sensor RIG-I)
- MT2A (metallothionein 2A)
- RPL19 (ribosomal protein L19)
- AGAP1 (ArfGAP with GTPase domain, ankyrin repeat and PH domain 1)
- IFIH1 (interferon induced with helicase C domain 1)
- CCND1 (cyclin D1)
- VCL (vinculin)
- IFITM1 (interferon induced transmembrane protein 1)
- EPSTI1 (epithelial stromal interaction 1)
- RPS5 (ribosomal protein S5)
- N4BP2L2 (NEDD4 binding protein 2 like 2)
- RPS23 (ribosomal protein S23)
- ADAMTS9 (ADAM metallopeptidase with thrombospondin type 1 motif 9)
- RPLP2 (ribosomal protein lateral stalk subunit P2)
- RPL32 (ribosomal protein L32)
- EEF1D (eukaryotic translation elongation factor 1 delta)
- IFI16 (interferon gamma inducible protein 16)
- RPL34 (ribosomal protein L34)
- PLOD2 (procollagen-lysine,2-oxoglutarate 5-dioxygenase 2)
- GOLGB1 (golgin B1)
- GULP1 (GULP PTB domain containing engulfment adaptor 1)
- WFDC2 (WAP four-disulfide core domain 2)
- HDAC9 (histone deacetylase 9)
- STAT1 (signal transducer and activator of transcription 1)
- RPS25 (ribosomal protein S25)
- RPS14 (ribosomal protein S14)
- CALM1 (calmodulin 1)
- SORBS2 (sorbin and SH3 domain containing 2)
- CALM2 (calmodulin 2)
- BPTF (bromodomain PHD finger transcription factor)
- COXFA4L3 (cytochrome c oxidase associated subunit FA4L3)
- KLF5 (KLF transcription factor 5)
- IFI44L (interferon induced protein 44 like)
- EGFR (epidermal growth factor receptor)
- EGR1 (early growth response 1)
- IFI6 (interferon alpha inducible protein 6)
- THRB (thyroid hormone receptor beta)
- RPS17 (ribosomal protein S17)
- CASK (calcium/calmodulin dependent serine protein kinase)
- DDX60 (DExD/H-box helicase 60)
- HNRNPH1 (heterogeneous nuclear ribonucleoprotein H1)
- KYNU (kynureninase)
- RPS15 (ribosomal protein S15)
- PNRC1 (proline rich nuclear receptor coactivator 1)
- ARHGEF3 (Rho guanine nucleotide exchange factor 3)
- RPL36A (ribosomal protein L36a)
- SERPINB1 (serpin family B member 1)
- RPS20 (ribosomal protein S20)
- MAP3K13 (mitogen-activated protein kinase kinase kinase 13)
- RPS27 (ribosomal protein S27)
- ATRX (ATRX chromatin remodeler)
- POTEF (POTE ankyrin domain family member F)
- CD55 (CD55 molecule (Cromer blood group))
- LDHA (lactate dehydrogenase A)
- RSAD2 (radical S-adenosyl methionine domain containing 2)
- TIMP2 (TIMP metallopeptidase inhibitor 2)
